LJP006 HME1 3H-PD-0325901-10
Homo sapiens, Enrichr library LINCS L1000 Chem Pert

Set type: genes differentially expressed after treatment with a drug or compound
Resource: https://clue.io/

Up-regulated or higher (45):
ABHD4, ACKR3, ALDH4A1, CADPS2, CDKN1B, COL1A1, CPE, CRYAB, CSRP2, CYP1B1, EFNA1, FGFR3, GPNMB, GUCY1A1, HSPB8, ID1, ID2, ID3, IDH2, MAOA, MEF2C, MEIS1, MGP, MOXD1, MTUS1,
NFIL3, NFKBIA, NRN1, NUPR1, PALLD, PEG3, PIR, PLAC8, PODXL, PPP1R3C, PTP4A3, RGS5, SDC2, SPON2, TCFL5, TES, TLE1, TMEM47, TMT1A, TSC22D3

Down-regulated or lower (99):
- SRI (sorcin)
- F2RL1 (F2R like trypsin receptor 1)
- TFPI2 (tissue factor pathway inhibitor 2)
- LAMB3 (laminin subunit beta 3)
- SLCO4A1 (solute carrier organic anion transporter family member 4A1)
- RRS1 (regulator of ribosome synthesis 1)
- SLC20A1 (solute carrier family 20 member 1)
- ANXA3 (annexin A3)
- CXCL3 (C-X-C motif chemokine ligand 3)
- PLAT (plasminogen activator, tissue type)
- ITGA6 (integrin subunit alpha 6)
- STX1A (syntaxin 1A)
- ARHGEF2 (Rho/Rac guanine nucleotide exchange factor 2)
- TNFRSF12A (TNF receptor superfamily member 12A)
- CXCL8 (C-X-C motif chemokine ligand 8)
- TMEM158 (transmembrane protein 158)
- PHLDA1 (pleckstrin homology like domain family A member 1)
- IL1B (interleukin 1 beta)
- THBS1 (thrombospondin 1)
- GOLT1B (golgi transport 1B)
- DUSP4 (dual specificity phosphatase 4)
- NRIP1 (nuclear receptor interacting protein 1)
- ICAM1 (intercellular adhesion molecule 1)
- CHIC2 (cysteine rich hydrophobic domain 2)
- DUSP6 (dual specificity phosphatase 6)
- ANXA2P2 (annexin A2 pseudogene 2)
- EGR3 (early growth response 3)
- IL6 (interleukin 6)
- AREG (amphiregulin)
- IL13RA2 (interleukin 13 receptor subunit alpha 2)
- PTGS2 (prostaglandin-endoperoxide synthase 2)
- MYC (MYC proto-oncogene, bHLH transcription factor)
- CBLB (Cbl proto-oncogene B)
- FAS (Fas cell surface death receptor)
- PTPN12 (protein tyrosine phosphatase non-receptor type 12)
- PPBP (pro-platelet basic protein)
- G0S2 (G0/G1 switch 2)
- NRGN (neurogranin)
- FBP1 (fructose-bisphosphatase 1)
- LPXN (leupaxin)
- LIF (LIF interleukin 6 family cytokine)
- LAMA3 (laminin subunit alpha 3)
- IER3 (immediate early response 3)
- EMP1 (epithelial membrane protein 1)
- SPRY2 (sprouty RTK signaling antagonist 2)
- FHL2 (four and a half LIM domains 2)
- INHBA (inhibin subunit beta A)
- CXCL1 (C-X-C motif chemokine ligand 1)
- IL1A (interleukin 1 alpha)
- SOX9 (SRY-box transcription factor 9)
- SERPINB1 (serpin family B member 1)
- HMGA2 (high mobility group AT-hook 2)
- PHLDA2 (pleckstrin homology like domain family A member 2)
- CD9 (CD9 molecule)
- APOD (apolipoprotein D)
- MALL (mal, T cell differentiation protein like)
- TCL1A (TCL1 family AKT coactivator A)
- STC1 (stanniocalcin 1)
- KRAS (KRas proto-oncogene, GTPase)
- IL33R (interleukin 33 receptor)
- ALOX5AP (arachidonate 5-lipoxygenase activating protein)
- PI3 (peptidase inhibitor 3)
- SATB2 (SATB homeobox 2)
- FOSL1 (FOS like 1, AP-1 transcription factor subunit)
- MAP7 (microtubule associated protein 7)
- EZR (ezrin)
- PFKFB3 (6-phosphofructo-2-kinase/fructose-2,6-biphosphatase 3)
- ENC1 (ectodermal-neural cortex 1)
- SMAGP (small cell adhesion glycoprotein)
- PNP (purine nucleoside phosphorylase)
- ABL1 (ABL proto-oncogene 1, non-receptor tyrosine kinase)
- EIF5A (eukaryotic translation initiation factor 5A)
- LAMC2 (laminin subunit gamma 2)
- ALCAM (activated leukocyte cell adhesion molecule)
- PRG2 (proteoglycan 2, pro eosinophil major basic protein)
- PELI1 (pellino E3 ubiquitin protein ligase 1)
- CEP170 (centrosomal protein 170)
- SDC4 (syndecan 4)
- HAS2 (hyaluronan synthase 2)
- PRSS2 (serine protease 2)
- TLR4 (toll like receptor 4)
- TGFBR2 (transforming growth factor beta receptor 2)
- HBEGF (heparin binding EGF like growth factor)
- SRPX (sushi repeat containing protein X-linked)
- DDX21 (DExD-box helicase 21)
- GPRC5A (G protein-coupled receptor class C group 5 member A)
- CCL20 (C-C motif chemokine ligand 20)
- BCL2A1 (BCL2 related protein A1)
- PRSS3 (serine protease 3)
- EREG (epiregulin)
- TM4SF1 (transmembrane 4 L six family member 1)
- ZFP36L1 (ZFP36 like 1 zinc finger CCCH-type)
- FUT8 (fucosyltransferase 8)
- CYBA (cytochrome b-245 alpha chain)
- LDLR (low density lipoprotein receptor)
- CDK17 (cyclin dependent kinase 17)
- AUTS2 (activator of transcription and developmental regulator AUTS2)
- PDGFRA (platelet derived growth factor receptor alpha)
- KRT6B (keratin 6B)
